# Mir-100 Mir-125B Rip-Seq Ectopic GSE88757 4

Organism: Homo sapiens
Source: Enrichr library RNAseq Automatic GEO Signatures Human
Set type: genes differentially expressed between conditions of a GEO RNA-seq study

Up-regulated or higher (250):
AC010970.2, ACP7, ADAM19, ADPRH, AMOT, ANP32E, ANPEP, ANTXR2, ARHGAP11A, ARL15, ASF1B, ATN1, ATP1A3, ATP6V0C, ATP8B3, BARX2, BCL2L2-PABPN1, BIRC3, BIRC5, BUB1, BUB1B, BZW1P2, BZW2, C8orf44-SGK3, CALM3,
CARNMT1, CAT, CBLL1, CBX1, CCDC34, CCNA2, CCNB1, CCNI, CCNK, CD24, CD68, CD82, CD83, CDC20, CDC25A, CDCA8, CDK1, CDT1, CENPE, CENPI, CENPO, CENPS-CORT, CEP55, CHURC1-FNTB, CIP2A,
CKAP2, CKAP2L, CKLF-CMTM1, CLIC3, CLPTM1, CLSPN, COL13A1, COL1A1, COL5A1, CREB3L1, CSPG4, CYB561D1, CYP2S1, DDIAS, DEPDC1, DHCR24, DHFR, DHFRP1, DLGAP4, DLGAP5, DPYSL3, DTL, DYNLL2, EBI3, EEF1A2,
EEF2K, EHD2, ELFN2, ELOVL2, ENG, EPB41L1, EPHB2, ESCO2, EXO1, F2R, FAM222B, FBLN1, FERMT1, FGFBP3, FKBP4, FKBP5, FOSL1, FOXM1, FOXP4, FOXRED2, FXYD5, GAL3ST2, GALNT6, GINS1, GNAO1,
GPC4, GTSE1, HIVEP3, HMMR, HMSD, HRH1, IDS, IGF2, IGFBP4, IGIP, INCENP, ITGB4, KCND1, KIF11, KIF18A, KIF20A, KIF20B, KRAS, LASP1, LIN9, LMNB1, MAD2L1, MAMLD1, MAP1A, MAPK1IP1L,
MARCHF4, MBD6, MCAM, MIS18A, MT-ND4, MUC5AC, MUC5B, MYBL2, MYO5B, MYRF, NCAPG, NCAPH, NDE1, NEK2, NFIX, NID2, NPTXR, NR1D1, NRGN, NUF2, NUFIP1, NUP62, NUSAP1, PAICS, PAK4,
PALS2, PAQR8, PBK, PCDHA11, PIGS, PLAU, PLK1, PLS1, POLA1, POLR1G, PPP2R2A, PPP2R5E, PRIM1, PRIM2, PRKACA, PRMT2IP, PRR12, PRSS2, PTP4A1, PTPN23, QSER1, RACGAP1, RAD18, RAVER1, RBM14,
RBPMS2, RCC1, RCSD1, RMI2, RP11-1035H13.3, RP11-295K3.1, RP11-762I7.5, RP11-903H12.5, RP1L1, RRM2, RUMY2, RUMY4, RUNX2, SACK1D, SAMHD1, SCAMP4, SCUBE3, SELENON, SERINC2, SF3A1, SF3A2, SF3B4, SFRP1, SGO1, SGO2,
SKA1, SKA3, SKAP2, SLC43A2, SLC7A2, SLC8A1, SMAP2, SMC2, SMC4, SOX9, SPC25, SPNS2, SPRY4, STIL, SYNPO, TAPBP, TCF19, TCF7, TCTN2, TENM2, TFDP1, TGFB1, TGM2, THBD, THSD1,
TIMP2, TMEM184B, TMEM201, TMEM255A, TMPO, TNFRSF1B, TNFRSF9, TOP1, TPX2, TRAPPC9, TRBC2, TRIM6-TRIM34, TYMS, TYRO3, UCHL5, UCP2, UHRF1, WBP11, WDR76, WT1, ZMIZ2, ZNF185, ZNF20, ZNF695, ZNF703

Down-regulated or lower (250):
TBC1D3, TNFRSF14, EFHC1, EML6, RHOT2, NSUN5P1, CCDC159, PAN2, PABPC1L, RSRP1, PLA2G6, PIDD1, SEC31B, AP000347.4, RP4-800G7.2, SLFNL1, HGS, MYO15B, TAGLN, CSAD, ACADVL, GOLGA2P5, MTMR9LP, SRSF5, AC068134.10,
CCDC180, SGSM2, NFKBID, KLHL17, ANKZF1, RP11-419C5.2, CCL5, NOP2, SKIC2, CCNL1, ENOSF1, RGL4, STK36, NEIL1, RP4-583P15.15, MAP4K1, MST1L, CCDC150, ENGASE, MAMDC4, CCDC40, RP11-33O4.2, PAQR6, SDHAP1, NPIPA7,
TUBGCP6, GIGYF1, CATSPERH, RAB17, IL16, APBB3, ANO9, OGFOD2, L3MBTL1, GOLGA8N, LY6G5B, AHSA2P, PGGHG, PILRB, ATP13A1, CENATAC, MPP3, TMEM86B, STK11IP, FAM228B, PNISR, CAPS, TAF1C, GTF2H2B, COL7A1,
SIRAL2, GOLGA8B, WDR97, MST1, VAMP1, ACCS, RP11-1212A22.4, NR2C1, ANKRD30BL, OFD1, NAPRT, KLHDC2, HAUS5, CROCCP3, SDHAP3, ACAD11, ARHGAP4, ANKDD1A, PAXBP1, FECH, FAR2P1, LZTR1, PLCG1, CPT1B, GBA1LP,
MAPK12, PLA2G4B, ME3, MICAL1, WASH7P, EPS8L2, SPTBN5, PI4KAP2, LRRC56, ANKRD23, GOLGA8A, ZNF276, IZUMO4, FCSK, KIFC2, ANKRD49, AGAP4, HSF4, PRELP, IDUA, GBA2, TOP3B, NOXA1, WHRN, TBC1D3L,
ABCC3, FCHSD1, TCF25, ZNF767P, RP11-574K11.31, WASH6P, NPIPA1, CLUHP3, CLASRP, CENPT, YJU2B, RBM5, LTB4R, TELO2, CCDC57, ENO3, JMJD7-PLA2G4B, ALS2CL, NRBP2, MSH5, LAMB2, HERC2P9, WDR90, PRR22, CDK5RAP3,
PAPLN, MDH1B, CYP2D6, MST1P2, PHKA2, SAPCD1, THBS3, SRSF2, COL24A1, CORO6, MIB2, RNF207, ARGLU1, CH17-5A7.1, TEN1-CDK3, TMEM175, NADSYN1, LPIN3, CTC-435M10.3, CALCOCO1, FAM157A, YJEFN3, ADAMTS13, FAM227A, CCDC146,
AP000769.1, RGS11, ABCB6, RIPOR3, SYTL1, PI4KAP1, PC, C8G, WASH2P, KCNIP2, COL16A1, MAT2A, ANKS3, TGIF2-RAB5IF, WASH3P, AP1G2, TRABD, RECQL5, AGAP6, RGL3, SLC4A3, RHPN1, NBEAL2, LIME1, SRPK3,
VARS2, LMNTD2, ADAMTS10, TTLL3, OPLAH, CAPN3, EME2, SYCP2, AC093838.4, DDX11, PLD2, AP000347.2, ULK3, JAKMIP3, P2RY11, TTC21A, AGPAT4, MAPK8IP3, C5orf63, STAT6, WDR59, REC8, MAN2C1, RBM39, AGAP9,
CCNL2, NISCH, RRN3P1, IKBKB, CHTF18, ZNF692, C4B_2, USP32P3, STK31, CCDC78, WDR19, MROH1, PRPF39, SPATA20, CTC-471F3.5, GOLGA8J, DTX3, FER1L4, OSGEP, CHKB-CPT1B, FADS3, CHKB, NEURL4, MRNIP, ADHFE1

Study: GSE88757
